CPC006 A375 24H-trichostatin a-10.0
Homo sapiens, Enrichr library LINCS L1000 Chem Pert

Set type: genes differentially expressed after treatment with a drug or compound
Resource: https://clue.io/

Up-regulated or higher (214):
ABL1, ACD, ACOX1, ADAP1, ADCYAP1, ADRA1A, AK2, AKR1C2, AKR1C3, ANKRA2, ANKRD26, AOC3, APBB2, APMAP, APOE, ARHGAP12, ARHGAP28, ARMC1, ARSD, ASPH, ATOSB, ATP2B1, ATP6AP2, ATP6V0A2, ATXN2L,
BAP1, BCL7C, BRD3OS, BTF3P11, C11orf71, C1QA, C1QB, C2CD3, C5, CA12, CACNA1D, CACNA1F, CAPG, CAPN10, CASQ2, CBFA2T2, CBLL1, CCDC59, CCKBR, CCNA1, CCND1, CCND2, CCR9, CD2AP, CD44,
CD58, CDC14B, CDC20, CDK13, CDK2, CDKN2A, CDS2, CEP104, CFAP45, CFH, CGA, CHCHD7, CHD8, CHMP6, CHRDL1, CHRND, CINP, CIZ1, CLCNKB, CLDN18, CLPX, CLTA, COL1A1, COL6A3, COPS7B,
COPS8, COPZ2, CREBL2, CREG1, CRH, CS, CXCL5, CYP39A1, DCAF11, DCTD, DDX42, DECR2, DICER1, DLGAP1, DLGAP2, DLGAP4, DNAJC9, DPM2, DR1, DST, DSTNP2, DTL, ECH1, EDA, EDEM3,
EI24, EIF4ENIF1, EMG1, ENDOU, ENPP1, EP400, EPS8L1, ERBB3, ETV2, FAM174C, FAM53C, FAS, FBXL12, FBXO24, FBXO42, FOXC2, FRMPD1, FZD9, GADD45A, GALR2, GHR, GK, GNAI3, GNB1, GNB5,
GOLGA1, GSC2, GTF2E2, H2BC4, HAB1, HLA-DRA, HLTF, HMGXB4, HS2ST1, HSPH1, HUNK, HUS1, IFT122, IGHM, ITGB5, ITGB6, ITM2B, KCNF1, KCNJ13, KDM6A, KIF18B, KRAS, KRIT1, L1CAM, LAP3,
LFNG, LOC145678, LSM14A, MARS1, MCOLN1, MEAK7, MELK, MRM1, MXI1, NABP1, NAXD, NOTCH1, NPM1, NR0B1, NR0B2, NR4A3, NSG2, OAT, ODR4, PAGR1, PLPBP, PNP, PPFIBP1, PPP2R3B, PPT1,
PRCP, PRDX3, PTK2B, RAD50, RELB, RFX1, RPAIN, RRAGA, SENP6, SEPTIN6, SHTN1, SLC2A6, SLC5A6, SPP1, STUM, TAF1A, TAF5, TAF9B, TBC1D9B, TCP10L3, TCTA, TENT4A, TFCP2, TGOLN2, TIMP3,
TLL2, TLR5, TMEM230, TRIM2, VCAM1, WASHC3, WSB1, WWC2, XK, YME1L1, ZNF492, ZNF586, ZNF814, ZNF816

Down-regulated or lower (322):
AARSD1, AASDHPPT, ACSBG1, ACTB, ACTN4, ACTR2, ACTR5, ADAMTS9, ADCY2, ADD3, ADGRB3, ADGRE5, ADRA2B, ADRB3, AKAP6, AKR1C1, AKT1, AKT2, ALDH4A1, ALDH6A1, ALX3, AMD1, AMH, AMPD2, ANKRD27,
ANPEP, AOPEP, AP1M2, AP1S2, AP2S1, AP3S2, APAF1, APOC2, APPBP2, AQP1, ARF1, ARHGAP25, ARHGAP33, ARHGEF40, ARID1A, ARL3, ARMC8, ARSB, ASB1, ASIC2, ATG12, ATP4B, ATP5MG, ATP5MJ, ATP6V1C1,
ATP8B2, ATP8B4, ATRAID, BABAM2, BBIP1, BDH2, BICD2, BLCAP, BLK, BLNK, BLOC1S1, BMP5, BMP7, BNC1, BOP1, BPHL, BRD3, BRD4, BTN3A1, C1orf159, C2, C2CD2, CACNB1, CACYBP, CAD,
CALM1, CALR, CALY, CAPN1, CAPZB, CBX3, CCDC28B, CCDC85B, CCDC88A, CCDC92, CCL5, CCT8L2, CCZ1, CD47, CD55, CD6, CD69, CD84, CDC14A, CDC14B, CDC42EP4, CDC42SE1, CDC5L, CDH18, CDK19,
CDKL5, CDV3, CEACAM5, CENPA, CENPE, CEP57, CEP83, CES3, CHD4, CHD7, CHL1, CHRNA4, CIAO1, CISD1, CLEC4M, CLXN, CNOT6, COA1, COL10A1, COL11A1, COL16A1, COL1A1, COL4A6, COL5A1, COPB2,
COX7C, CPA2, CPS1, CPSF1, CPSF7, CREBBP, CRHR2, CROCC, CSF1, CSPG5, CSTF1, CTAG2, CTRL, CYB561, CYFIP2, CYLD, CYP1A1, DAXX, DBN1, DCAF8, DCK, DDR1, DDR2, DDX18, DDX3X,
DEGS1, DENR, DEPDC5, DHRS2, DKK3, DLD, DNAH17, DNAJC12, DNAJC6, DOK2, DPYD, DPYSL4, DR1, DUSP3, DUSP4, DYRK1B, EBP, ECM1, EED, EFNA4, EHMT1, EIF1, EIF2B3, EIF4A1, ELF4,
ELMO1, EML3, EMP1, EPRS1, ESRRG, EXOSC4, EYA2, FAM13A, FAM149A, FAM163A, FAM215A, FAM50A, FBXW4, FBXW4P1, FCAR, FDFT1, FDPS, FERMT2, FGA, FGF18, FGFR1, FGFR2, FGFR3, FKBP1A, FN1,
FOXG1, FPGT, FRAT2, FRMPD4, FUBP1, FXR2, GAA, GABRA5, GABRP, GABRR2, GAPDH, GATA3, GCAT, GFER, GFI1B, GGA1, GHITM, GK, GLOD4, GMIP, GNAS, GOLGA2, GP2, GPLD1, GPR25,
GPX1, GRK3, GTF2A1, GTF2A2, GYG2, GZMB, H2AC8, H2AZ2, H2BC5, H3C11, H3C8, HADHB, HBB, HCFC2, HCN2, HESX1, HHEX, HLA-DMA, HMG20B, HOOK1, HRC, HSD17B11, HSPB1, IFNA14, IL1A,
ITGB3BP, JAG1, JPT2, KCNA6, KCNH2, KCNN2, KDSR, KIFBP, KNG1, LINC00574, LINC01565, LSR, LYRM1, MACF1, MAPKAPK2, MED13L, MSH6, MVB12B, MYL9, NDUFS3, NELFB, NENF, NIPSNAP1, NOSIP, NPAS2,
NPRL2, NPRL3, NTRK2, OXA1L, OXCT1, OXSM, PEBP1, PIGB, PLK1, POP4, POU4F2, POU4F3, PPID, PRDX6, PSME2, PTPN1, PUF60, RAB21, RAC2, RADX, RBM6, RECK, RFX5, RITA1, RPL23AP7,
RPN1, RRP8, RUVBL1, SH3BP5, SHB, SRC, STAT5B, SUGCT, TAF6, TCERG1, TIMM17B, TMCO1, TOP2A, TOR4A, TSPAN3, TXNL4B, UBE3B, URI1, VAT1, VPS72, YTHDF1, ZC2HC1C
